Gene set: Capivasertib_COLO 205
Species: Homo sapiens
Database: Harmonizome dataset Tahoe Therapeutics Tahoe 100M Perturbation Atlas
Description: Capivasertib perturbation in COLO 205 cell line (Tahoe Therapeutics)
Set type: drug perturbation
Association: gene-drug perturbation associations by differential expression of gene following drug perturbation
Measurement: gene expression by RNA-seq

Increased expression (100):
DNAJC15, SMAD3, LRCH1, INTS6, LMO7, CYP3A5, SPTBN1, HCN1, VCL, AKAP13, EXT1, FNDC3B, CHST11, SIPA1L2, SHB, NFAT5, ANKRD10, ANXA2, MGAT5, PRKCA, DIP2B, GMDS, FNIP1, BCL2L1, MAP7,
ERN1, YAP1, ARHGAP26, ERBIN, CTNNA1, MAP3K5, LPP, ANKRD17, TNFRSF21, EFNB2, ELOF1, PDZD8, SNTB1, MYH9, PAN3, MYO1E, SPRED1, TRIO, BTBD9, GULP1, ASPH, DIAPH1, MSI2, RFFL, SLC2A1,
VMP1, STS, USP53, MCTP1, HIVEP2, CTBP2, TOX3, ATXN1, TNS4, ZSWIM6, PLSCR2, DNAJC3, B4GALT5, ATP11A, FZR1, SPATA13, AGAP1, DSCAM, ZHX2, MLPH, SERINC5, FNIP2, MYO5B, PDLIM5, CEMIP2,
TPP2, BAIAP2L1, ARIH1, POF1B, UBAP2, LARP4B, CNOT1, TJP1, GAREM1, PADI1, DPP4, ITGA3, KYNU, PMEPA1, CTNND1, UCHL3, ITGA2, IGF1R, TMEM65, PITPNC1, NCEH1, KDM6A, JAK1, SH3RF1, IMMP2L

Decreased expression (100):
- B2M (beta-2-microglobulin)
- TPT1 (tumor protein, translationally-controlled 1)
- HSP90B1 (heat shock protein 90 beta family member 1)
- GAPDH (glyceraldehyde-3-phosphate dehydrogenase)
- HLA-B (major histocompatibility complex, class I, B)
- LCN2 (lipocalin 2)
- PTMA (prothymosin alpha)
- IFI6 (interferon alpha inducible protein 6)
- ZMYND8 (zinc finger MYND-type containing 8)
- RPS6 (ribosomal protein S6)
- RPL35A (ribosomal protein L35a)
- NDRG1 (N-myc downstream regulated 1)
- FTL (ferritin light chain)
- STAT1 (signal transducer and activator of transcription 1)
- EIF1 (eukaryotic translation initiation factor 1)
- IFI27 (interferon alpha inducible protein 27)
- TMSB10 (thymosin beta 10)
- PERP (p53 apoptosis effector related to PMP22)
- HSPA5 (heat shock protein family A (Hsp70) member 5)
- TXNIP (thioredoxin interacting protein)
- P4HA1 (prolyl 4-hydroxylase subunit alpha 1)
- LOC102724023 (glutamine amidotransferase class 1 domain containing 3B)
- RPLP1 (ribosomal protein lateral stalk subunit P1)
- ATP1B1 (ATPase Na+/K+ transporting subunit beta 1)
- ELF3 (E74 like ETS transcription factor 3)
- MT2A (metallothionein 2A)
- HLA-A (major histocompatibility complex, class I, A)
- ZKSCAN1 (zinc finger with KRAB and SCAN domains 1)
- EGR1 (early growth response 1)
- HLA-C (major histocompatibility complex, class I, C)
- RPL23 (ribosomal protein L23)
- PKM (pyruvate kinase M1/2)
- HLA-E (major histocompatibility complex, class I, E)
- RPL34 (ribosomal protein L34)
- RPS19 (ribosomal protein S19)
- RPS8 (ribosomal protein S8)
- EPCAM (epithelial cell adhesion molecule)
- CALR (calreticulin)
- RPL19 (ribosomal protein L19)
- ENO1 (enolase 1)
- RPL11 (ribosomal protein L11)
- ARL6IP1 (ARL6 interacting reticulophagy regulator 1)
- LYZ (lysozyme)
- UBC (ubiquitin C)
- RPL12 (ribosomal protein L12)
- FOS (Fos proto-oncogene, AP-1 transcription factor subunit)
- PABPC1 (poly(A) binding protein cytoplasmic 1)
- PDIA3 (protein disulfide isomerase family A member 3)
- S100A10 (S100 calcium binding protein A10)
- RPL26 (ribosomal protein L26)
- PGK1 (phosphoglycerate kinase 1)
- SLC38A1 (solute carrier family 38 member 1)
- RPS27 (ribosomal protein S27)
- RHOBTB3 (Rho related BTB domain containing 3)
- LOC112694756 (uncharaterized LOC112694756)
- S100A6 (S100 calcium binding protein A6)
- RRBP1 (ribosome binding protein 1)
- SCD (stearoyl-CoA desaturase)
- IRF1 (interferon regulatory factor 1)
- TOP2A (DNA topoisomerase II alpha)
- DSTN (destrin, actin depolymerizing factor)
- H3-3B (H3.3 histone B)
- VDAC1 (voltage dependent anion channel 1)
- NEDD9 (neural precursor cell expressed, developmentally down-regulated 9)
- RPS24 (ribosomal protein S24)
- NT5C3A (5'-nucleotidase, cytosolic IIIA)
- RPLP2 (ribosomal protein lateral stalk subunit P2)
- RPS3 (ribosomal protein S3)
- TPI1 (triosephosphate isomerase 1)
- RAB11FIP1 (RAB11 family interacting protein 1)
- WSB1 (WD repeat and SOCS box containing 1)
- RPL31 (ribosomal protein L31)
- NUCKS1 (nuclear casein kinase and cyclin dependent kinase substrate 1)
- RPS29 (ribosomal protein S29)
- ACTG1 (actin gamma 1)
- RNF149 (ring finger protein 149)
- S100A9 (S100 calcium binding protein A9)
- EGLN3 (egl-9 family hypoxia inducible factor 3)
- RPL37 (ribosomal protein L37)
- ZFP36L1 (ZFP36 like 1 zinc finger CCCH-type)
- PARP14 (poly(ADP-ribose) polymerase family member 14)
- RPL37A (ribosomal protein L37a)
- IFITM3 (interferon induced transmembrane protein 3)
- EZR (ezrin)
- GCC2 (GRIP and coiled-coil domain containing 2)
- NAMPT (nicotinamide phosphoribosyltransferase)
- KRT19 (keratin 19)
- RPS13 (ribosomal protein S13)
- LDHA (lactate dehydrogenase A)
- CSTB (cystatin B)
- RPS23 (ribosomal protein S23)
- IRF2BP2 (interferon regulatory factor 2 binding protein 2)
- MPHOSPH8 (M-phase phosphoprotein 8)
- RPL18 (ribosomal protein L18)
- IFIT3 (interferon induced protein with tetratricopeptide repeats 3)
- CST3 (cystatin C)
- DIAPH3 (diaphanous related formin 3)
- SERF2 (small EDRK-rich factor 2)
- ISG15 (ISG15 ubiquitin like modifier)
- RPL28 (ribosomal protein L28)
